# Lidocaine (hydrochloride)_A-427

Organism: Homo sapiens
Source: Harmonizome dataset Tahoe Therapeutics Tahoe 100M Perturbation Atlas
Set type: drug perturbation
Association: gene-drug perturbation associations by differential expression of gene following drug perturbation
Measurement: gene expression by RNA-seq

Lidocaine (hydrochloride) perturbation in A-427 cell line (Tahoe Therapeutics)

Increased expression (100):
NLGN1, SEMA3A, SEMA3C, HMGA2, ALDH1A1, PDE4D, HSP90AA1, CELF2, PCDH7, DST, HSP90AB1, SERPINB2, BIRC3, SLC38A2, ACTG1, GAPDH, TENM3, MKI67, ZSWIM6, CCN2, SMC4, YAP1, MMP12, PPP6R3, PTGES3,
RRM2, RAB7A, ADIPOR2, ANXA1, ADGRG6, DCBLD2, HSPD1, NHSL1, NCAPD2, SNCA, DDX5, EIF4G1, CLTC, ERBB4, ROBO2, CMIP, CENPF, RIMS2, TEAD1, RASAL2, SMURF2, DLC1, CDK6, LOC112694756, HSPA8,
STIP1, VMP1, LMO7, RPL3, CALR, LRRTM4, MSRB3, EDARADD, HIVEP2, TOP2A, USP34, PDGFC, TUBB, CUBN, HERC4, HSPA4, MTAP, ITGA2, HNRNPA1, TFPI, TPI1, FUS, LRPPRC, CCT6A, EIF4G2,
GJA1, UBR4, HNRNPA2B1, PSMD2, ANKRD12, NFAT5, USP14, DIAPH3, ANKRD28, ECT2, IPO7, ZNF804A, WWOX, UHMK1, CCND1, SPAG9, NSD2, ASXL2, HNRNPU, CRIM1, AFF4, BRD2, AREG, ERRFI1, TPX2

Decreased expression (100):
RPS27A, PTMA, ERO1A, VIM, ZBTB20, TMSB10, EHBP1, UBC, RPS8, YEATS2, SESN2, KMT2E, DIP2B, ZNF292, KLHL24, RPS19, RPS13, MDM2, KDM3A, DCAF6, RPL9, TNFRSF10B, AFF1, RBM27, KDM5B,
S100A6, HNRNPDL, RPL23, PREPL, ANK2, RPL31, NCK1, PHF3, SNX14, RPS3, SLC38A1, PLPP1, FTL, AKAP13, MTHFD2, RBCK1, NR5A2, WWTR1, CAMKMT, TRPS1, RAB30, LCORL, CACUL1, MON2, RAB1A,
SLCO1B3, ADAM9, PIK3C2A, PDIA5, ZFC3H1, CBFA2T2, PRG2, UBR5, PNISR, P4HA1, ELF2, VGLL4, COX8A, NUP54, YY1AP1, CFDP1, REST, FBXO11, RPL37A, PPFIBP1, CYFIP2, TRIM33, RYK, NKTR, BRWD3,
RBPJ, CNRIP1, PPM1B, NDRG1, RPL30, DLGAP1, SPRED2, RNF130, PTEN, ARRDC3, TLK1, DDX19B, RPL12, PAWR, LARP1B, LMAN1, KDM4C, RPS16, RPS12, TFDP2, RPL37, RAB11FIP1, MED23, BBS9, ZFPM2
